CPC020 A549 6H-clobetasol-10.0
Homo sapiens, Enrichr library LINCS L1000 Chem Pert

Set type: genes differentially expressed after treatment with a drug or compound
Resource: https://clue.io/

Up-regulated or higher (73):
- PKLR (pyruvate kinase L/R)
- NRF1 (nuclear respiratory factor 1)
- APMAP (adipocyte plasma membrane associated protein)
- REEP4 (receptor accessory protein 4)
- CCDC59 (coiled-coil domain containing 59)
- SMYD3 (SET and MYND domain containing 3)
- TMEM231 (transmembrane protein 231)
- SLC27A3 (solute carrier family 27 member 3)
- IL12A (interleukin 12A)
- CDK5R1 (cyclin dependent kinase 5 regulatory subunit 1)
- ADAP1 (ArfGAP with dual PH domains 1)
- MTMR1 (myotubularin related protein 1)
- TERF2IP (TERF2 interacting protein)
- WNT7A (Wnt family member 7A)
- WASHC3 (WASH complex subunit 3)
- RBKS (ribokinase)
- MAGI1 (membrane associated guanylate kinase, WW and PDZ domain containing 1)
- TIPARP (TCDD inducible poly(ADP-ribose) polymerase)
- GRM5 (glutamate metabotropic receptor 5)
- DCAF11 (DDB1 and CUL4 associated factor 11)
- ASH1L (ASH1 like histone lysine methyltransferase)
- ANK1 (ankyrin 1)
- ADH5 (alcohol dehydrogenase 5 (class III), chi polypeptide)
- ALDH9A1 (aldehyde dehydrogenase 9 family member A1)
- INPP5B (inositol polyphosphate-5-phosphatase B)
- BTBD2 (BTB domain containing 2)
- COPS7B (COP9 signalosome subunit 7B)
- AHCYL2 (adenosylhomocysteinase like 2)
- BTF3P11 (basic transcription factor 3 pseudogene 11)
- IL16 (interleukin 16)
- ASAP2 (ArfGAP with SH3 domain, ankyrin repeat and PH domain 2)
- WSB2 (WD repeat and SOCS box containing 2)
- ADA (adenosine deaminase)
- CTSE (cathepsin E)
- NOX1 (NADPH oxidase 1)
- ABCD3 (ATP binding cassette subfamily D member 3)
- ADRA2A (adrenoceptor alpha 2A)
- CASP1 (caspase 1)
- CYTH1 (cytohesin 1)
- RPAP1 (RNA polymerase II associated protein 1)
- TMCC1 (transmembrane and coiled-coil domain family 1)
- NPHP4 (nephrocystin 4)
- HLA-DRA (major histocompatibility complex, class II, DR alpha)
- HEMK1 (HemK methyltransferase 1, mitochondrial release factors N(5)-glutamine)
- ASPH (aspartate beta-hydroxylase)
- ASB4 (ankyrin repeat and SOCS box containing 4)
- PTGDR (prostaglandin D2 receptor)
- GLP2R (glucagon like peptide 2 receptor)
- ATP2B1 (ATPase plasma membrane Ca2+ transporting 1)
- DLEC1 (DLEC1 cilia and flagella associated protein)
- CASKIN2 (CASK interacting protein 2)
- BRCA2 (BRCA2 DNA repair associated)
- ATP6V0E1 (ATPase H+ transporting V0 subunit e1)
- ZNF451 (zinc finger protein 451)
- KIF17 (kinesin family member 17)
- ATOSB (atos homolog B)
- PRCP (prolylcarboxypeptidase)
- NRIP3 (nuclear receptor interacting protein 3)
- AURKA (aurora kinase A)
- ARID5B (AT-rich interaction domain 5B)
- ATF4 (activating transcription factor 4)
- CCHCR1 (coiled-coil alpha-helical rod protein 1)
- LAP3 (leucine aminopeptidase 3)
- FRZB (frizzled related protein)
- LILRB3 (leukocyte immunoglobulin like receptor B3)
- ATP6V0B (ATPase H+ transporting V0 subunit b)
- ATP6V0A1 (ATPase H+ transporting V0 subunit a1)
- IGFALS (insulin like growth factor binding protein acid labile subunit)
- ASGR2 (asialoglycoprotein receptor 2)
- C11orf71 (chromosome 11 open reading frame 71)
- ITGB4 (integrin subunit beta 4)
- TRIM13 (tripartite motif containing 13)
- BMAL1 (basic helix-loop-helix ARNT like 1)

Down-regulated or lower (65):
- AKT1 (AKT serine/threonine kinase 1)
- ALX3 (ALX homeobox 3)
- ANXA11 (annexin A11)
- AQP1 (aquaporin 1 (Colton blood group))
- ARF6 (ARF GTPase 6)
- ARHGDIA (Rho GDP dissociation inhibitor alpha)
- ATN1 (atrophin 1)
- ATP2A3 (ATPase sarcoplasmic/endoplasmic reticulum Ca2+ transporting 3)
- ATXN7L1 (ataxin 7 like 1)
- BBS4 (Bardet-Biedl syndrome 4)
- BLOC1S1 (biogenesis of lysosomal organelles complex 1 subunit 1)
- BTBD7 (BTB domain containing 7)
- CACNA1I (calcium voltage-gated channel subunit alpha1 I)
- CARMIL1 (capping protein regulator and myosin 1 linker 1)
- CBLB (Cbl proto-oncogene B)
- CD36 (CD36 molecule (CD36 blood group))
- CDC42BPA (CDC42 binding protein kinase alpha)
- CDK10 (cyclin dependent kinase 10)
- CDKN2A (cyclin dependent kinase inhibitor 2A)
- CDV3 (CDV3 homolog)
- CHIC2 (cysteine rich hydrophobic domain 2)
- CLDN7 (claudin 7)
- CLN5 (CLN5 lysosomal BMP synthase)
- CLN8 (CLN8 transmembrane ER and ERGIC protein)
- CNPPD1 (cyclin Pas1/PHO80 domain containing 1)
- COL10A1 (collagen type X alpha 1 chain)
- COL11A1 (collagen type XI alpha 1 chain)
- COL16A1 (collagen type XVI alpha 1 chain)
- CPS1 (carbamoyl-phosphate synthase 1)
- CRB1 (crumbs cell polarity complex component 1)
- CSGALNACT2 (chondroitin sulfate N-acetylgalactosaminyltransferase 2)
- CTBP2 (C-terminal binding protein 2)
- CYP3A43 (cytochrome P450 family 3 subfamily A member 43)
- CYP4A11 (cytochrome P450 family 4 subfamily A member 11)
- DEXI (Dexi homolog)
- DICER1 (dicer 1, ribonuclease III)
- ECEL1 (endothelin converting enzyme like 1)
- ERAP1 (endoplasmic reticulum aminopeptidase 1)
- ERBB3 (erb-b2 receptor tyrosine kinase 3)
- GDPD5 (glycerophosphodiester phosphodiesterase domain containing 5)
- GNL3L (G protein nucleolar 3 like)
- GOSR1 (golgi SNAP receptor complex member 1)
- GSDME (gasdermin E)
- HAVCR1 (hepatitis A virus cellular receptor 1)
- HSPH1 (heat shock protein family H (Hsp110) member 1)
- HUS1 (HUS1 checkpoint clamp component)
- LCOR (ligand dependent nuclear receptor corepressor)
- MELK (maternal embryonic leucine zipper kinase)
- NQO2 (N-ribosyldihydronicotinamide:quinone dehydrogenase 2)
- PAPPA2 (pappalysin 2)
- PARP2 (poly(ADP-ribose) polymerase 2)
- PLSCR2 (phospholipid scramblase 2)
- PPP1R17 (protein phosphatase 1 regulatory subunit 17)
- PPP2R5D (protein phosphatase 2 regulatory subunit B'delta)
- PTK2B (protein tyrosine kinase 2 beta)
- PXN (paxillin)
- PYY (peptide YY)
- RNASEH2A (ribonuclease H2 subunit A)
- SFN (stratifin)
- SH3BP5 (SH3 domain binding protein 5)
- SLC29A1 (solute carrier family 29 member 1 (Augustine blood group))
- SLC30A10 (solute carrier family 30 member 10)
- TATDN2 (TatD DNase domain containing 2)
- XBP1 (X-box binding protein 1)
- ZNF821 (zinc finger protein 821)
